LJP005 HS578T 24H-neratinib-10
Homo sapiens, Enrichr library LINCS L1000 Chem Pert

Set type: genes differentially expressed after treatment with a drug or compound
Resource: https://clue.io/

Up-regulated or higher (60):
HOOK2 SELENOP GSN CST3 FAM171A1 CFD NUPR1 SLIT2 ABAT PLCG2 FABP4 TSC22D3 DCN MPZL1 CHI3L1 KLK8 MAN1A1 SERPINF1 HTATIP2 HBB ADRB2 KLK6 LAMA3 NOS3 SRPX
MFAP5 SCGB2A2 H2AC6 CAPN1 KCTD12 IMPA2 CD36 LYRM1 KLK11 CD9 PLA2G2A IGKV1-5 COLEC12 AHNAK2 AMDHD2 WT1 H2BC12 ASS1 SLC7A8 S100A14 SRD5A1 CLU HMOX1 TNNT1 PRSS8
RAB4A PAK1 STK26 ADIRF AIF1 COL14A1 TMT1A CLEC3B BCL11A ADA

Down-regulated or lower (39):
- ALDH1A1 (aldehyde dehydrogenase 1 family member A1)
- ASCC3 (activating signal cointegrator 1 complex subunit 3)
- CBR3 (carbonyl reductase 3)
- CD200 (CD200 molecule)
- CD24 (CD24 molecule)
- CDC6 (cell division cycle 6)
- CHGB (chromogranin B)
- CTPS1 (CTP synthase 1)
- DLC1 (DLC1 Rho GTPase activating protein)
- DTL (denticleless E3 ubiquitin protein ligase adapter)
- ENO1 (enolase 1)
- F3 (coagulation factor III, tissue factor)
- FABP7 (fatty acid binding protein 7)
- FILIP1L (filamin A interacting protein 1 like)
- GBP1 (guanylate binding protein 1)
- GPRC5A (G protein-coupled receptor class C group 5 member A)
- H4C3 (H4 clustered histone 3)
- HLA-DQA1 (major histocompatibility complex, class II, DQ alpha 1)
- ID3 (inhibitor of DNA binding 3)
- KLHL9 (kelch like family member 9)
- MCM2 (minichromosome maintenance complex component 2)
- MCM7 (minichromosome maintenance complex component 7)
- MET (MET proto-oncogene, receptor tyrosine kinase)
- MMP11 (matrix metallopeptidase 11)
- PHLDA1 (pleckstrin homology like domain family A member 1)
- RFC2 (replication factor C subunit 2)
- RFC3 (replication factor C subunit 3)
- RGS4 (regulator of G protein signaling 4)
- RPS4Y1 (ribosomal protein S4 Y-linked 1)
- RRM2 (ribonucleotide reductase regulatory subunit M2)
- SAMD4A (sterile alpha motif domain containing 4A)
- SERPINA1 (serpin family A member 1)
- SERPINE1 (serpin family E member 1)
- SHC1 (SHC adaptor protein 1)
- TFPI2 (tissue factor pathway inhibitor 2)
- TFRC (transferrin receptor)
- TOP2A (DNA topoisomerase II alpha)
- TRIM2 (tripartite motif containing 2)
- VCAN (versican)
